Gene set: Glutamyldopamine
Species: Homo sapiens
Database: Enrichr library LINCS L1000 Chem Pert Consensus Sigs
Set type: genes differentially expressed after treatment with a drug or compound
Resource: https://maayanlab.cloud/sigcom-lincs/#/Download

Up-regulated or higher (249):
ADGRG2 ADH1B AEBP1 AKAP8L AKR1B1 AKR1C3 ALDH1A2 ALG8 ALOX5 AOC3 AP1G2 AP1S2 AP5M1 APOD ARPP19 ASPN AXL BCAP31 BCL11B BST2 BTG2 BTG3 CADM1 CAP1 CAPN3
CAV1 CCN3 CCN5 CD93 CEACAM6 CHMP4A CHRDL1 CILP CLCA2 CLEC2B CLEC3B CLIC5 COL10A1 COL11A1 COL14A1 COL4A6 COMP COQ8A COX7A1 CRK CSNK1G3 CSNK2A1 CXCL1 CXCL12 CXCL14
CXCL5 CYFIP2 DAPK1 DCT DFFA DHCR24 DIPK1A DKK2 DLD DUOX2 EAPP ECM1 EIF1AY ELK3 ELN EMP2 ENAH EPHX1 ERG FABP4 FABP5 FADS1 FAM117A FAM162A FAP
FASTKD5 FGFBP1 FHIT FHL1 FRZB FUT8 FXR1 G6PD GALNT2 GAS1 GAS7 GDE1 GGPS1 GIMAP6 GLS GNAS GNG11 GOLT1B GPI GPNMB GPRC5B GPX3 GREM1 GSPT2 GYS1
HDGFL3 HEATR1 HLA-DQB1 HMBOX1 HMGCS1 HPRT1 IGF1 IGFBP4 IGFBP5 IGLL1 IL13RA2 IMPA1 INHBA IPO13 ITGA6 ITIH5 JAK1 JCHAIN KCNJ15 KCNS3 KDM5D KRT14 KRT17 KRT5 L1TD1
LAMB1 LAMP5 LANCL1 LEFTY1 LGSN LIMCH1 LMO3 LRP4 LSP1 LTF LUM MAB21L2 MAGEA11 MALT1 MAMLD1 MAPK1IP1L MCAM MCOLN1 MFAP4 MFAP5 MFGE8 MGP MMP2 MMP3 MN1
MT1X MTUS1 MXRA8 MYH11 MYO1B MZB1 NARS2 NBN NPC2 NPDC1 NPR1 NPY NPY1R NRN1 OGFOD1 OLFM1 OPN3 OSBPL10 OSBPL9 PAK1 PARP2 PDGFRL PELI2 PGGHG PIK3C2B
PIP4K2C PLN PLXNC1 PNOC POLR2I POU2AF1 PPID PPP1R1A PPP3CA PRKCB PRR5L PTGDS PTGS2 PTH2R RAB38 RALGAPA1 RAPGEF2 RARRES2 RASA1 REG1A REG3A RFC5 RPS6KA5 RRAGD RSAD2
S100A7 S100A8 S100A9 SCGB1A1 SCGB1D2 SCGB2A2 SCNN1A SEMA3C SERPINF1 SFRP1 SFRP4 SLC25A14 SLC6A15 SLPI SPARC SPINK1 SPOCK1 SQLE TAC1 TCF4 TCN1 TFPI2 TGFBR3 THAP12 TIMP3
TM7SF2 TMT1A TNS1 TNXB TOMM34 TPD52 TPSAB1 TPSB2 TRAPPC6A TSPAN13 TSPAN4 TSPAN7 TXNL4A TYRP1 UCHL1 UQCR10 UQCRB VTCN1 WDR26 XPO7 YME1L1 ZBTB16 ZNF423 ZNF430

Down-regulated or lower (245):
CEMIP, PDGFC, HAL, PAEP, MUC16, TMEM176B, SPRY4, DNAJC7, CTSB, POLR1D, FYB1, PTPRE, MCM2, ABHD3, ZBTB38, TFF3, UBE2C, DFFB, STAR, SCRG1, CHST2, NAB1, ERAP1, PCK1, BRD2,
S100A10, PUDP, GATM, MTA1, CDC42, PCLAF, MYOF, DYNLRB1, PCSK6, PLXNA1, ID4, SLC22A4, SLC35D2, MYL4, LEPROT, ETV1, IFT88, ENOPH1, NNMT, PMP2, GADD45B, AGTR1, MCM9, NQO1, APOC2,
SDC4, VNN1, MGLL, FCGBP, GPM6A, ACTC1, ATP2A2, TSPAN1, CD81, TMEM14B, GRIA2, ENC1, MAFF, SNX7, SPRED2, ALAS2, MME, NAGK, NFE2L3, SMARCD2, RAB25, NFAT5, HHEX, PAH, TSPAN5,
ALDOB, DYNC1LI2, HOMER3, MSLN, ME1, SPRY2, F5, LRRN3, BASP1, CHI3L1, PLAUR, CHL1, VAMP8, ZNF148, TM4SF4, CRYL1, SLC7A1, KDELR3, MUC5B, TACSTD2, TF, MSMB, MAP3K5, ETFA, TMEM176A,
TESK1, PHLDA1, UGT2B28, MAP7, DMD, SH3YL1, COBL, SLCO4A1, ZMYM2, CPS1, S100P, SCAND1, RAB27A, BAD, RUVBL1, LMO4, CEBPA, PEG3, CYP2E1, ADAT1, GPR183, SAP18, GINS2, SLC25A24, P3H2,
MED14, EPCAM, HMGCS2, COL9A3, APOA2, BBOX1, NCAM1, TDO2, ITGB4, GFAP, RGCC, LYZ, PHLDA2, WLS, SERPINB1, PODXL, RHOBTB3, RELB, HEPH, COTL1, KRT8, SERPINA1, MMP9, SLC3A1, TFF2,
HDAC9, CSF1, IER5, CD14, NHERF1, EIF1AX, MS4A3, SEC24A, DNMT1, HSD17B2, TRAPPC3, IRF1, F2RL1, HGF, RAD23B, CYP3A4, HBB, LLGL2, GABARAPL2, SMC1A, CLIC3, MYC, BPHL, FGGY, ABAT,
MPO, SGPP1, ELF1, ANXA10, HBD, PLPP3, CLDN7, PDIA5, CCL2, CYP1A2, LMNB1, DEFB1, LASP1, GYPC, CLIC1, C5, PRL, NUP85, FBP1, PLSCR1, BLVRB, ZNF83, EGR2, BAALC, GRAMD1C,
OGFOD3, ALDH5A1, CLDN10, CCL4, CAMK2N1, AGT, TNFSF10, ZNF586, TMOD1, CPD, PAMR1, DLK1, ABHD2, AHNAK, KRAS, IDH2, SERPINA6, SYNGR3, TMEM14A, DIRAS3, PPP1R15A, NPIPB3, EFNA1, DNAJB14, NFKB2,
KLK6, FJX1, UBQLN2, KLF6, PEG10, HOPX, SCRN1, SOX9, BPIFA1, ANXA2, MACF1, EDN1, SAMD4A, F13A1, SLC4A4, FTH1, TSPAN8, RRAS2, NOD2, APLP2
